# Striatum RNA M48 Module (Darkslateblue) PMID26900923

Organism: Homo sapiens
Source: Enrichr library HDSigDB Human 2021
Set type: gene signatures collected for Huntington's disease research
Resource: https://www.hdinhd.org/

Genes (103):
KIF5B, MINAR1, SNX30, TIRAP, LAMA5, SYNM, PRKD3, MAP4K4, PTPRD, SBF1, TCAF2C, TCAF2, CPNE3, ABCA6, PLXNB1, PHKB, TLN1, EDEM1, KCNA6, FYB1, CDK5RAP2, RASSF8, CHD7, ZNF664, HDX,
TBCD, IL17RD, TP53BP2, AGAP1, FANCM, DIP2A, PPFIA1, CPD, ADAMTSL1, NID1, KIF21B, NFASC, ALPK1, KIF5A, CTNNA3, ZBTB39, FMNL2, SC5D, BMP2K, BACH1, ANTXR1, NIBAN1, ITIH5, LY75, MYO6,
NHLRC3, CARMIL1, KLF3, MAN2B2, NFIX, ARAP2, MAST4, DOCK1, ABL1, ACSS3, PDCD6IP, SEPTIN8, NBAS, ENTPD5, KIF13A, RASA3, POGK, DRC8, SYNE3, ATP7B, EPB41L2, SLC29A3, SNED1, RNF141, DYNC1LI2,
PDGFRA, BICC1, ADAM19, SRCIN1, RBM20, TEX52, ACACB, BRF1, ZEB2, MEGF10, SAMD4A, COBLL1, NOTCH1, SEPSECS, VANGL2, PDP2, P3H2, NEK9, CLGN, LY75-CD302, COL6A3, HEATR5A, UNC13C, RRBP1, ST18,
MAPT, HSPG2, STK10

Study: PMID:26900923
